Gene set: CPD001 MCF7 6H-pirenzepine dihydrochloride-10.0
Species: Homo sapiens
Database: Enrichr library LINCS L1000 Chem Pert
Set type: genes differentially expressed after treatment with a drug or compound
Resource: https://clue.io/

Up-regulated or higher (17):
ADCYAP1, CCKBR, CFH, CSK, CTBP2, CYFIP1, IDH3B, IL16, PAGR1, PLIN3, PPFIBP2, PPIA, SNHG20, TALDO1, TANC2, TMEM161A, WASHC3

Down-regulated or lower (29):
- CXCR3 (C-X-C motif chemokine receptor 3)
- CCDC92 (coiled-coil domain containing 92)
- COPS8 (COP9 signalosome subunit 8)
- WDR26 (WD repeat domain 26)
- CXCR1 (C-X-C motif chemokine receptor 1)
- BCAT2 (branched chain amino acid transaminase 2)
- NOTCH1 (notch receptor 1)
- ARRB2 (arrestin beta 2)
- POLE2 (DNA polymerase epsilon 2, accessory subunit)
- DOCK2 (dedicator of cytokinesis 2)
- ARID1A (AT-rich interaction domain 1A)
- EWSR1 (EWS RNA binding protein 1)
- AKR1C1 (aldo-keto reductase family 1 member C1)
- CISD1 (CDGSH iron sulfur domain 1)
- CIB2 (calcium and integrin binding family member 2)
- RETREG2 (reticulophagy regulator family member 2)
- GPAA1 (glycosylphosphatidylinositol anchor attachment 1)
- MAPKAPK5 (MAPK activated protein kinase 5)
- ACRV1 (acrosomal vesicle protein 1)
- HTR5A (5-hydroxytryptamine receptor 5A)
- NFE2L2 (NFE2 like bZIP transcription factor 2)
- ADRB2 (adrenoceptor beta 2)
- CCL18 (C-C motif chemokine ligand 18)
- TCP10L3 (t-complex 10 like 3 (pseudogene))
- APOE (apolipoprotein E)
- ASAP3 (ArfGAP with SH3 domain, ankyrin repeat and PH domain 3)
- DHRS2 (dehydrogenase/reductase 2)
- ESR1 (estrogen receptor 1)
- DNAJC4 (DnaJ heat shock protein family (Hsp40) member C4)
